GSE142210 3 V 5 PANOBINOSTAT HUMAN
Homo sapiens, Enrichr library RummaGEO DrugPerturbations 2025

Study: GSE142210
Set type: genes differentially expressed after treatment with a drug or compound
Resource: https://rummageo.com/

Up-regulated or higher (967):
TPD52, ZNF547, GMPPA, ATP6V1C2, RNASEH1, DRD5, KCNH8, SELENOS, EIF3B, DCTN4, CTSL, BLTP3A, MOK, TIMM23B, VEGFC, DDR2, POLR3E, SLFN12, PID1, ZNF800, ANKRD28, SH3BGRL, GFAP, ZIC5, OSBPL2,
NARS1, RUNX1, DNAJC10, SEC61A1, LRP12, ATP9A, LDLRAD3, TBC1D15, DOK1, ZNF736, GRK3, SLFN5, TMEM198, LRRC47, ZW10, PLPP5, TUBB2A, ZNF697, WDR45, SRPX2, RAD23B, BYSL, RND3, TMEM214, ZNF433,
HSPB8, TMED9, CYP4F11, PI4K2A, CHPF2, YWHAG, DCLRE1C, HSPA12A, NOP58, WRN, TMEM115, ARFGAP3, KLF2, SLC7A11, ABCF3, SRP68, ZNF385D, PPP1R15A, PRKAG2, VEZT, RNF182, MED10, SERP1, ZRANB2, PLK3,
SLC6A9, PTRH1, UBQLN1, RNF4, PGM3, TNKS, SERPINE1, IQCB1, BLTP3B, TRPA1, GPKOW, HSPA5, SYT14, GNAQ, SYVN1, ZNF655, KRTAP2-3, NAP1L2, UBR3, USP21, STX16, RANBP9, ATG13, RBM15, HNRNPAB,
GARS1, CYB5R1, NDEL1, SH2D5, ASNS, ZSCAN26, CCSER2, SRPRA, SPTY2D1, POFUT2, LRRFIP2, UBASH3B, HSP90AA1, MORC4, FOSL1, NRG1, UBALD2, ACVR1, SQSTM1, FAM241B, CST7, SNX29, MTHFD2, YARS1, OSBPL3,
NFKBIB, EXT1, VDAC2, TPBG, SCML1, GRB10, ALKBH6, ARHGAP29, LHFPL2, ADPGK, UCHL1, OLIG2, SACK1G, HAUS2, SEC11C, RNF10, PAG1, TSSC4, CRCP, EPRS1, WDR43, POLR3C, ESYT2, CALR, EGF,
CCPG1, CDH13, SEL1L3, SEC62, SRP19, TMEM200C, ALS2, ATF6, ZFYVE27, PEA15, C6orf89, MTX3, ELAPOR1, MAP2K1, CLTB, CXCL3, TRIP13, STIP1, E2F3, HAGH, ATL1, DPH2, MSX1, SND1, CRELD2,
AJUBA, NCF2, ZNF778, PLOD2, KIAA0319, NANS, SNX24, CWC25, PYCR1, PISD, TNFRSF12A, VSIG2, HLX, SLC16A12, THAP4, P4HA2, NAXD, FAM3C, CCDC28A, EIF5, JUN, NSUN3, B4GALT1, SRP72, METTL2A,
INHBE, GORASP2, MOB2, ATP2C1, MED13, LONP1, ABL2, PSMC4, DNAJC1, PDIA3, C3orf52, SEMA7A, MTDH, P4HB, GTF3C4, SLC38A2, MARS1, DKC1, HDAC9, LARP6, EHD4, UBA5, MSTO1, GPAT3, AOX1,
TAX1BP1, TAF1A, ABHD2, ARFGEF3, POLL, TSLIG3A, OOSP4B, TMEM79, CBLL1, SNRPA1, SH3BP5L, UBFD1, PCYT1B, MBNL2, LARP1B, GPATCH2, AVL9, FTH1, ZNF787, USP47, RB1CC1, FXR2, PSMD12, DUSP5, KLHL5,
KCNG1, ITPRIP, RHEBL1, EIF1, CAPN7, IL31RA, L3MBTL2, STX5, LRRC75A, PRNP, JMJD6, ADAM9, UFD1, BMERB1, TGIF1, NUDC, DDIAS, PHEX, CSNK2A2, SEC24A, SPATS2, MESD, LURAP1L, PSMC5, ETV4,
NRCAM, NMT1, RAB11FIP5, SH3BP4, EIF3J, CCN2, TMOD1, DDX49, GRK6, ABHD4, SLC30A7, KATNB1, HSP90AB1, TMED5, ACSS1, TMEM43, MTNAP1, SLC45A4, FHL2, ZNF267, ZNF23, SLC35E4, IER3, ALG11, CTNNA1,
MAP2K2, DNAJB4, IL6ST, TYW3, PITRM1, ETV3, DIO2, KDSR, IMP4, HSPA4L, G0S2, PYGB, STT3B, TMEM154, FUBP1, ENTPD6, MAP3K20, MAPRE3, OLFM2, COTL1, RAB35, E2F7, EIF4EBP1, RPAP3, KLHL18,
HKDC1, SP100, FBXO25, PSMD2, CDK17, AHSA1, DNAJB1, ZCCHC8, ARL8A, SPX, MAGT1, DOLPP1, LIF, RAB36, FXR1, CDKN2B, SMURF2, CDR2, NAPSA, IARS1, HEATR5A, MOSMO, FAM219A, SLC25A25, INHBA,
RIPK2, MED8, EIF3C, FKBP11, KCTD5, ENC1, HELB, TFG, CCDC71L, SUPV3L1, GOSR2, F3, BTN2A1, KIZ, MFSD2A, KLHL2, TFCP2L1, MARCHF4, SAP30BP, CENATAC, PLAUR, CDH2, EOLA1, KCTD9, PDXDC1,
LIN37, HBEGF, DDAH1, BAG3, SMIM29, ZBTB21, PSME4, PITHD1, NABP1, IRS2, EZR, LOC102724560, TBC1D31, IL12A, DYNC1I1, UBC, VCPIP1, PHLDA1, WARS1, MMP1, OAF, KLF4, MAFK, TBX15, PPIF,
DAB2, RHOQ, SLC14A1, GOLT1A, WFS1, NGF, HSPA1A, CRY2, XBP1, HSPA1B, ALDH2, TMEM39A, ANKRD39, USP14, RBCK1, PUM3, TUBE1, MYG1, CCDC47, TMEM209, WDR26, EPS8, RAI1, RRAS2, KPNA4,
SP6, QSOX2, SFTPA2, DCBLD2, LMAN1, STC2, GMPPB, ZNF275, FAR1, CPEB2, NVL, SRGN, MON1A, FBXO32, TYW1, FAM107B, SLC35F6, GADD45G, CSGALNACT2, AXL, PDIA5, NUPR1, AP3S2, NCK2, SESN2,
HSPA9, JADE1, LRRC8C, ZCCHC7, MICAL2, CD55, PRELID3A, WDR1, SLC66A1, AMIGO2, BSDC1, ERBIN, RRP12, CPEB1, ACBD3, EIF4H, ATP2B1, BCAR3, GCNT3, ATP6V0A1, IER5, RTCA, ANKRD13A, OSBP, GADD45B,
PMAIP1, PCDH1, UBL3, ZNF189, CAMK2G, FYN, GOLGA8B, TERF2IP, ZNF202, TOX4, MGAT5, GABARAPL1, RAB24, OGFOD1, IPPK, EFL1, ZNF222, PCNX4, REXO2, SRXN1, PPP2R2C, ITPKC, TLK2, MALT1, HPD,
DNAJC3, GTPBP4, DSTYK, CDK2AP2, ACO2, STYK1, TNFRSF9, TMEM41B, MSN, B4GALT4, ITGB3, PDIA4, HMGA1, LIN54, AIFM2, DDIT3, CHIC2, USO1, PLEKHF1, ATG4B, DKK1, FBXO42, SNX19, UNC45A, LYSMD3,
PHF1, GPATCH2L, SLC35A2, GDF15, KRT2, DEDD2, CFAP251, EMC1, IPO13, MCFD2, MXD1, SLC33A1, TRIM11, EPG5, NIPAL3, LYAR, CEBPB, ARFGEF2, PITPNA, CNNM4, TXNDC15, PTPN1, DGKG, EID3, NTN4,
OSBPL6, SNTB1, SUPT7L, ALG12, TIMM44, RCAN1, CTBP2, SLCO4A1, HSPA6, ZFAND2A, MAP1LC3B, SELENOK, STK17A, ZNF426, HM13, CAPN2, IRAK1, INSR, ASB1, CORO1C, PAWR, WBP2, AP4B1, MTMR10, TOM1,
RBM48, HACE1, THSD1, DRC9, TBC1D20, SLC30A1, PRRC1, PDLIM5, MICA, HMOX1, DXO, SPTLC2, MAN1A2, KLF6, TBX2, PIP5K1A, TEX261, RAB5A, DHDDS, GNL3, GK, MYC, CXCL8, METTL22, ALG2,
GCNT4, YTHDC2, TANGO2, DAGLB, TNFSF9, AARS1, CXCL2, ARIH2, WBP11, ZFAND3, ANO6, IDS, ATP6V0A2, GPR107, GLIPR1, GPRC5A, NSFL1C, SENP5, VPS37A, DNAJB6, SDF2L1, SLC35B1, NAPB, CLCN3, NPLOC4,
NCEH1, MACO1, SLC10A7, XPOT, SLC35D4, SPRY2, SLC12A4, G6PC2, EIF2S2, RASSF1, DYM, NAA35, CDKN2AIP, ABHD3, EIF2AK3, LARP4, ZNF761, ZDHHC9, RFPL2, PPME1, ETS2, TSR1, SLC39A7, INPP5A, GAN,
CYB5D1, MTHFD1L, USP7, BDH1, CLTCL1, SEC23B, PPIB, P3H2, NSMAF, ATP8B1, NFXL1, ODR4, FOXD1, TXNDC11, LRRC8E, HSPH1, CFAP73, COG3, IL1R1, SARS1, SLC16A14, FGF13, MTHFD2L, ZFR, UFM1,
ERP44, ASB5, GRPEL2, PTHLH, ANXA1, CHAC1, AEN, TMTC1, DOK7, CDC42EP3, CASP4, PHGDH, ENTPD7, FICD, METAP2, PVR, ZBTB43, ADGRG1, CLCC1, VLDLR, TGFB2, SPIRE1, FRMD6, HYOU1, FAM167A,
ZXDB, RFLNB, CLN8, RIOK3, PCSK5, IL6, FAF2, RCN1, ZC3H12C, NPC1, ORC6, PPP3CA, VTI1A, PPM1B, TPD52L2, DGKI, DNAJC7, INTS4, DNAJB9, PSMD11, ATF4, PLK2, NUCB2, TMEM268, MPV17L2,
NAT9, MLLT11, ADAMTS6, ADAM17, ARMCX3, CEBPA, IL7R, ZNF550, BET1L, USP9Y, DLGAP3, NXPE3, RHBDD2, HERPUD1, STX3, OXSR1, GOLM2, DIAPH3, FYRD1, CUL1, FKBP14, GMNN, MCUR1, USP53, LOX,
GFPT2, PYDC1, GFPT1, DENND5A, POLR3D, SLC39A14, SEC24D, DNPEP, PALLD, HAPSTR1, PCYT1A, ZNF394, SLC38A1, CARS1, NAA25, TNIP3, CCDC149, TMEM161A, ATP2A2, SH3RF1, PTX3, PAPSS2, SLC20A1, TFAP4, INHBB,
COPA, ECPAS, SHMT2, SSR3, PRDM4, EMP1, TACC2, GNPNAT1, PARD3, IBTK, PPP2CB, DUSP16, TRIB3, ASPHD2, DNTTIP2, AP4E1, MAFF, GJB2, PSMD3, CHORDC1, SRMS, FBXO16, SERINC3, TAF1D, SLC7A5,
ARRDC4, ADAMTS16, RMC1, ADRM1, WIPI1, DDA1, RGS3, CANX, LRRC59, E2F6, DDRGK1, SEC63, DNAJB11, FTSJ1, GCC1, SLC22A15, SEL1L, KDM7A, PSMD1, ZNF773, SGMS2, HSPB1, PDE8A, ZNF699, IL32,
SUCO, ORC3, KIF1B, KCTD4, NEDD4L, PSMB2, PELO, GCLM, CKAP4, U2AF1, TAC4, FOXJ3, ARHGEF2, CMKLR2, PIGA, ZNF263, EDEM1, SLC1A4, CCDC82, GADD45A, BCAT1, SCPEP1, NCKAP1, DNAJA3, PMM2,
SPRYD7, PCK2, CCNYL1, PLAA, COX19, TRAF1, ULBP2, SMOX, ZNF770, TSPYL2, NEK1, MARK3, MBTPS1, CEBPG, PSMB7, ERFE, KLHL21, WAPL, SERPINE2, RABGEF1, FNDC3B, DUSP4, EXOC8, SLC41A2, IFRD1,
BMAL2, YIPF4, OXNAD1, ETV5, CRY1, PWWP2B, CSRNP1, PELI3, RMND5B, SLC3A2, DCUN1D2, RNF6, DDX56, OSMR, ALAS1, DUSP12, SH3KBP1, USP32, GPT2, BLZF1, UAP1, RASAL2, TNPO1, UBE2J1, GPR176,
RPS6KC1, TARS1, PSAT1, KRR1, LPIN2, PXDC1, FXYD5, UGCG, DNAJC6, DUSP6, IRAK2, UBXN4, KBTBD8, EEF2, NEDD4, TTLL7, HYCC1, KRABD4, SLC7A1, SERINC2, CLPTM1L, LGALS8, SERPINB8, LOC102724428, NLE1,
TMEM106A, MMP24, VEGFA, FAM168B, C9orf72, PFDN2, REPS1, ZDHHC18, SLTM, DNAJA1, CCDC163, F2RL2, RGMB, CHST1, SPART, NSUN2, NAMPT, RAB21, SANBR, ASPH, UBE2H, CLINT1, EAF1, MANF, ATF3,
TUFT1, DHX34, JOSD1, ZNF473, DMXL1, TACR1, ERO1B, MID2, NIBAN1, RTN4, TMEM45A, TNFRSF10B, SLC1A5, SLMAP, JAG1, TMEM156, FST

Down-regulated or lower (908):
KYAT1, SLC16A3, CTDSP2, DSEL, APCDD1, DENND6A, DAPK1, MPPED2, MARCKS, ANTXR2, C1QTNF6, MMP24OS, EML4, HOXB13, PCDHGC3, P3H4, C1RL, ABHD14B, PREX2, THRB, TUBB3, FAM131B, SLC27A3, CXXC5, CARD16,
APOBEC3D, EDNRA, HGSNAT, CMTM8, LRBA, KAT5, ASIC1, IGFBP3, ZNF862, KBTBD7, SLC2A4RG, ADAMTS9, SMPD1, LRRC32, ANKRD10, STIM2, PCDHB9, RBM47, GTF2IRD2B, TMT1A, SIN3A, ADAM22, ITPKB, RCCD1, PCOLCE,
LIMCH1, IFT81, H2AC6, DUSP10, MAGEF1, GABRA3, TSPAN14, NTHL1, ITGBL1, CTXN1, MIMS2, SLC29A4, PLEKHA5, ISOC1, PCDHB14, H2BC9, SNRNP35, PGM2L1, DNA2, BTBD8, H4C15, FLYWCH2, SCNN1A, IGFBP4, LARS2,
PAX9, PDGFD, NCAPD2, TGFB1, CHST8, MAPK11, SLC44A3, PIGZ, DAG1, OLFM1, CPT1C, IRAG1, TNFRSF19, FAM20C, GPR162, ECH1, HEXIM2, TMEM132B, ITGA8, ALDH1A3, SEPTIN4, SIX1, SYT15B, PAF1, LYPLA2,
PYROXD2, COL1A2, KPTN, H1-10, CLEC3B, MEX3A, TYRP1, OAS2, NCBP2AS2, GIMAP2, MAN1C1, PTGFRN, QPRT, LMNB1, ZNF33A, RIPK1, IL2RB, TMTC4, EEIG2, TMCO4, NRGN, TMEM150A, PRDM6, CA12, ID2,
PITX1, PADI3, SEMA3C, HSD17B4, NOL3, SLC37A4, DLX1, STK38, HCFC1R1, ZNF738, IFITM3, ACBD7, FGF1, NKD2, IFIT3, USP22, CHN1, HEXD, VGLL4, CTDSP1, REEP6, ID3, ST3GAL3, OSBPL1A, HOXA13,
C6orf47, PIGV, TMEM52B, FBXL15, PMP22, LEF1, TRIM21, IVNS1ABP, ATOH8, RAB27B, SLC33A2, RING1, EFCC1, SYBU, RPP25, NLRX1, ACACB, NR1H3, STRA6, ATF7IP, NSMF, NIPSNAP1, FZD7, PGM5, ERMAP,
KCTD12, H2BC5, MAP7D2, NAGS, PBX2, APEX2, MARCKSL1, ALDH3A2, RHOBTB1, THOC6, ERGIC1, SYTL2, GBA1, LRRC17, SEMA6B, VASH2, ADNP, OLR1, COG4, FOXF2, HSD17B2, PI15, CLMB, FLOT2, ACVRL1,
CEBPD, CDC7, MXD4, MARVELD1, BBS2, SLC25A12, F2R, NAB2, CD24, TMEM169, SEMA6D, DPM3, ZMYM2, SIRT5, CCN3, CYB5R5, EFNB1, MAPK3, GALNT12, ANXA2R, ANKRD50, RFX5, PIK3R3, SOX4, IRF2,
HERC6, TMEM80, MLC1, HSD3B7, MAGED1, ABHD15, SSBP3, DCAKD, CMTR1, MAP4K2, ZBTB18, SHISA2, RARB, ST6GALNAC2, OLFML2B, PSRC1, FZD1, SMAD9, RTP4, CCDC69, RNF208, C14orf132, COLGALT2, PIP4K2B, TARBP1,
ACSF2, PITX2, HS6ST1, UGT1A9, COPG2, RARG, ADAMTS5, PCDHB7, DGAT2, KCTD11, ITGA4, ENTPD5, ST8SIA1, EML3, ZMYM3, KDM1B, CENPB, GALNT11, PPP2R5D, DRD2, ALCAM, CRISPLD1, TMOD2, LMBR1, CCN4,
ZSCAN2, BCL3, ELOVL6, CD1D, RGL2, CYGB, PSD3, CARHSP1, GNPTAB, SPRY1, SSBP2, NREP, SLC25A37, SAMD9, SECTM1, KALRN, TRIM9, FOXD4L5, CCDC28B, FUZ, PCBP4, MINDY2, PRKCSH, SSBP4, HNRNPH2,
HNRNPA0, CNTNAP3B, MX2, RASL11A, SNN, RTL8B, JPH1, DEPTOR, CBX1, SETDB2, DCP1B, ABCB9, DPYSL2, TTYH2, BMP4, HMG20B, PDE4B, LDB2, BTN3A2, FZD4, PDE5A, CACFD1, USF1, TRANK1, KLHL22,
GSTM4, DENND2B, SEMA4B, LRATD1, STON1, VASH1, NRM, IKBKE, COQ9, ACTA2, MMAB, SOX11, PDK2, RCBTB1, GPNMB, SHISA5, ZCCHC24, RBFOX2, CHST14, CYP26B1, BLTP2, KCNB1, SCAND1, TRAPPC9, B4GAT1,
SLC25A1, C6orf89, ARLN, GKN1, EGLN3, C14orf93, MVP, ZBTB42, DEPP1, CRACR2B, CNPY4, METRN, SOX5, GLMP, CDC42EP4, MED29, KREMEN1, SORT1, OPRL1, PRMT7, HMGB3, FAM20B, BCAM, UBQLN2, KIT,
STX10, HEATR3, HYAL2, RAB7B, YAP1, BATF2, ZNF425, SAMD1, CDK15, CXCL12, MXD3, ETF1, LYPD1, GBP2, DDHD2, SLC35A4, MAGED4, MVK, FAABTP, PIK3C2B, HLA-DMB, MIA3, CCDC102B, ITGB8, CDCA7,
NFE2, TK2, TM7SF2, EHD2, NYNRIN, EFNA1, CDKN1C, LIX1L, SV2A, SLC47A2, PAPSS1, RTL8C, ZMAT3, SIDT2, TLCD3B, TMEM102, PLSCR3, THY1, EPHA4, DDX60L, THAP11, ARRB1, ANXA8L1, NRP1, ANXA11,
IFITM1, XXYLT1, H2BC21, ISYNA1, CDCA3, GYS1, ATG16L1, PEX39, SOST, L3MBTL3, SLC12A8, AKAP6, RALGAPA2, LRRN2, ANP32A, DNASE1L1, GM2A, MASP1, INTS6L, KAT2A, CYP1B1, AGL, ANGPT1, LPCAT3, PBX1,
RPS6KA3, PRKAR1B, FBN1, GNG2, SNX30, TGIF2, TNFSF12, VCAM1, BEX3, TREX1, BMPR2, OGDH, USP13, DDR1, S1PR5, CTCF, GRAMD1C, KANK2, CLMP, THAP8, FLRT2, TWIST1, KLF9, RCOR2, BTN3A3,
LDOC1, PARP9, SALL1, SAMHD1, SOX12, CACNB3, GTF2I, AAAS, DAAM1, THRA, VSIG10, FAM43A, IFIH1, TARS2, TMEM138, FAM120C, UNC5C, ORAI3, BMP5, BDKRB2, MBD5, SCRN2, PLEKHA6, GSN, MTUS1,
ADAMTS15, ROGDI, NDRG2, FOXO1, SSH2, UXT, MINDY1, TKT, VIPR2, CBX8, PEG10, BCAT2, HS6ST3, PRICKLE2, LOXL3, LPCAT4, TOP2A, RXRA, PDE4DIP, SIRT3, SESTD1, TMPRSS4, TRIM65, CABLES1, GABRA2,
SCN3A, ZFYVE19, CYBC1, PYCARD, SLC12A7, SEPTIN3, PCYOX1L, ALDH3B1, TNFSF10, COLEC12, CTSC, DTX3L, CTSO, VAV3, FOXF1, CRAT, RNF39, COL3A1, MAFB, CASP1, HMGN3, CBX5, DDX60, GDF11, SLC5A3,
TP53INP2, PAQR8, FRMD4B, NPPC, RASSF4, VPS16, VIT, SOWAHD, SIGIRR, SLC35D1, LRRC20, THEM4, TRO, RNF26, EOGT, ATP8A1, RAB6B, PIAS3, ZMYND10, C11orf71, PTPRJ, KAT2B, BLOC1S1, PTMS, TEAD2,
PM20D1, ANTXR1, PIK3R1, GYG2, DIXDC1, CASP9, CP, RPS6KA1, TRIB2, PBXIP1, ZBED1, TRPV2, DOK4, CC2D2A, VASN, CASK, PDE7B, SELENBP1, GATA3, CHST10, NEO1, GMDS, SLITRK6, PNKD, F11R,
SLC10A3, ZNF76, EXOC1L, MMD, CROT, SPSB2, TSPYL4, CBX2, VPS26B, DGLUCY, CCL2, PTPRK, RARRES1, RIN1, DDAH2, RDH10, NRSN2, ZNF792, NEURL1B, AXIN2, STC1, RBMS2, OXLD1, PLPP6, ISLR,
DSE, S1PR3, ZBTB12, NPAS3, CEMIP2, GNAL, ADD3, IFI44L, CDH6, KCND1, TMEM64, GANC, CDC42EP5, HAGHL, UNC93B1, FSCN1, BFSP1, DCPS, SMARCD3, EYA1, SFXN3, BCL2L11, RASSF3, RAB20, BRAT1,
FOXA1, PLPP1, CMPK2, GLB1L, TMEM250, PGAP3, SMARCD2, NTNG2, IL7, NINJ1, KIFC1, SEMA6A, KLF12, MEGF9, ADAMTS3, INKA2, MAP3K12, CTXND1, ALDH7A1, S100A8, GDAP1, ALDH3A1, TNFRSF11B, APAF1, GSTK1,
PCDHGA6, RNF150, H1-2, PDE7A, CMTM3, NPTX1, RNF152, ARHGAP28, LAMB4, SERTAD4, CBLN2, RNF144A, NMNAT2, PLA2G5, CCDC106, TADA3, IQGAP2, DTX4, ENDOD1, MBOAT1, ST6GALNAC6, YPEL3, BPNT1, GPC4, ADRA2C,
ID1, SLC46A1, TP53I11, PTPRU, ZNF428, LRP11, TRAPPC1, FAM111A, CCDC24, PCDHB12, PLCD4, FAM117B, KIF20A, CDH11, TMEM229B, RIPK4, APOBEC3C, ZFYVE1, LMNA, UBE3B, ACSS2, HOXC10, DEFB1, AMOT, RNF187,
DHRS1, ATXN7L3, CMBL, CORO1A, IGFBP5, MSI2, HR, H2AX, ALDH1A1, TUBB, ARHGEF25, PRXL2B, MAF, MOSPD3, PYGO2, CERCAM, PHF19, RNPEPL1, NAGLU, ATP12A, SOBP, CISH, CX3CL1, SLC2A12, TRIM22,
SYT17, BMF, ACLY, OGG1, CNNM3, CHRNB1, NFE2L2, CDON, PLCD1, SDHA, CEND1, FRMD8, LIMA1, TMEM100, SLC27A5, APLN, RAB26, PCDH18, EEPD1, AGPAT1, SLC25A23, HOXC13, H3C7, JCAD, IFIT1,
LDLRAD4, PDS5B, SLX4IP, FNDC10, IRX1, FBXL17, BAMBI, ADRA1D, GBP4, CYB561A3, PCDHB13, SPG11, MEX3B, C1orf21, MYD88, ALX4, CDC25B, JADE2, ATP7A, STMN3, HSD11B1L, COG8, TP53, SLC35G1, MEIS1,
GPSM3, TBC1D4, GCNT1, NR2F1, FAM171A2, DDB2, SLC2A11, PIGU, CALM3, RAC2, SSTR2, IL11RA, DNAJC14, OLFML2A, TEF, STN1, PIEZO2, KRT8, RTL8A, SERGEF, ANGPTL2, MED11, CYP2U1, SMAD6, ADGRG2,
ERG28, DNAJC22, VEGFB, PLSCR4, SYNDIG1, PLEKHS1, NAT14, FAM13A, SAMD11, SCD, COLEC10, SPON2, DAAM2, TMEM107, WWTR1, GRIN2A, EHBP1, NFKBIA, PHF23, IL34, PDGFRA, IFITM2, IGSF3, KIF11, APOL3,
KANK1, ARHGAP9, NUP85, PRRT3, PAQR4, POLR2L, GPR39, TRIM28, PCDHGA9, CNTNAP3, BCKDHB, TCF19, ESRRA, MECOM, TMEM129, AREG, RGS2, SEPTIN6, PATZ1, TCF7L2, DISP2, EPHA5, SYDE2, ZNF395, ALAD,
SFRP1, RSAD1, TRPC3, ADGRL2, ST3GAL1, PFKFB4, TMEM131L, KCNN4, CAMK2N1, STAT6, ISG15, KLHDC8B, MYL5, EID1, SNCAIP, GTF3C2, C20orf96, TCF12, ALDH5A1, KIF22, ADORA1, SUOX, BTBD2, MEIS2, SFRP2,
MYLIP, FADS2, ITPK1, SEMA5A, TWIST2, COL9A3, TLE5, B4GALT6
